# CRCGN012_HEPG2_24H:K09

Organism: Homo sapiens
Source: Harmonizome dataset Carcinogenome Chemical Perturbation Carcinogenicity Signatures
Set type: small molecule perturbation
Association: gene-small molecule perturbation associations by differential expression of gene following small molecule perturbation
Measurement: gene expression by L1000 assay

vorinostat 5.0 um perturbation at 24 h in HEPG2 (Carcinogenome)

Increased expression (642):
ALDOC, DNM1, CDPF1, ZDHHC6, FOXO4, POLD4, ST3GAL5, STX1A, PLA2G15, CARMIL1, LGMN, GNAI2, H2BC12, RPS6KA1, MCOLN1, NIT1, ABCC5, TAC4, DFFA, STIMATE, CBR1, ALAS1, ZFP36, CCND3, H2BC21,
ARFIP2, TBC1D10C, PTPN1, INTS3, DUSP6, UBE2L6, FCHO1, ANO10, TMCO1, AMDHD2, TMEM50A, NR1H2, TERF2IP, STXBP1, COG7, LRPAP1, MVP, SKIC2, CORO1A, PIK3R4, CGRRF1, ABHD4, NUCB2, ATG2A, MALT1,
MLLT11, HMOX1, BNIP3L, ID2, ABCF3, HERC6, CNPY4, CEBPZ, PPARD, IGFBP3, SLC25A4, STXBP2, BAMBI, RPA3, PRKCD, ZNF646, HLA-DMA, UNC93B1, PIK3R3, CCDC92, GRN, GTF2A2, TCEA2, TBPL1, BORCS6,
LRP10, PDE6D, ATP6V0B, TXNL4B, CYTH1, MNAT1, ELAVL3, WDR47, FKBPL, GRWD1, ORMDL2, RPS6KB2, ATP6V0D1, SHC1, ATP6V1E1, BBC3, IQCC, TIPARP, PPP1R13B, H2BC5, HSPA1A, SETD3, JADE2, HECTD3, RSU1,
PHF1, SLC2A6, CAP1, GABARAPL2, MSH5, GPR162, GOLGB1, H2BC9, TIAM1, CASP9, RAB21, FBXO2, HSPA2, TCF15, SCYL3, P4HTM, DNAJB1, ICAM1, SH3BP5, CYCS, STUB1, STAT3, ZCCHC14, SDK2, PRR13,
IST1, TUBA4A, MKNK1, SPEG, SETD1A, MAPK8IP2, KHDC4, CALM3, ZNF205, ARL3, WDR44, CYP11B2, SIN3B, KDM3A, E2F2, SPI1, CSK, RBM6, DYNC2I1, STAT1, ZDHHC11B, NPDC1, CNNM4, RND1, SMIM40,
CDKN2D, GSTZ1, H2BC4, TRAPPC6A, ADGRD2, SLC25A44, EGR1, SNAP25, DHX29, TNFSF9, KCTD13, DYNLT3, SH3BP1, SQSTM1, ERI3, ATP6V0C, CEP57, YJU2B, INPP4B, FASTKD5, SEMA6C, OSGIN1, CYB561, EFNA3, MAGEH1,
HDAC7, KIF5C, PLPPR2, ATP6V1D, GIPC1, FAM110D, NOTCH1, SNAPC2, CCDC71, NFS1, SNAP29, NCOA3, CCDC28A, YPEL5, TXNRD1, H1-2, LCMT1, RAC2, DRAP1, RAB3A, TLE6, ENPP4, TARBP1, FGD6, GPR137B,
AMN, PLCH2, MAPK3, FRS2, RBBP5, MAST3, ROGDI, L2HGDH, AMPD2, APBB1, SYP, BIN3, RTN2, RNF167, KCTD5, AARS1, IFI27, UNC13A, ACAD10, CDH22, MAPRE3, CELF3, KCTD17, TNFRSF13B, TWF2,
CYP2A13, EPHX1, TBXA2R, MDFI, DHX16, TPPP, BBS4, SHARPIN, CATSPERH, FIG4, TTC33, HERPUD1, HMG20B, ARL4D, POLG2, TMEM127, HCK, RARA, NRBF2, COG2, NSF, IFT27, MKLN1, PRUNE1, DDN,
FUCA1, CRYM, ACP5, TTLL3, USP6NL, DPH2, ZDHHC13, GFOD1, OSTF1, ATP6V0A1, ARVCF, TRAPPC14, DHDDS, DAG1, KIAA0319, DZANK1, MTERF3, PCDH1, KLHL7, PPFIA3, DYRK3, ZMYM1, ARAP1, CREB3L2, ADGRE5,
RAB11FIP1, PSMD9, FURIN, NAB2, NUDT9, MXI1, ADRA2C, SGMS1, DDB2, FOXC1, RMC1, CAVIN3, SPTLC2, BCAS4, CITED2, MTCH1, CTR9, UCP2, CCL3L3, CDK5, KATNIP, SF3B4, TUFT1, LSR, AAMDC,
MYO9A, ASB6, SPSB3, CRABP2, CISD1, TRPS1, BCL7B, MFSD1, NAPSA, SIGIRR, DNALI1, TNFSF12, PPP2R5B, CPM, AKAP8L, TRIM62, LDHC, LRCH4, DTX2, GSTT2B, CYP4F2, BBS7, RUNDC3A, LIAS, OSGEPL1,
WDR19, ARF3, ABCA7, GCC2, CYP21A2, ELL, ATP1B2, GPN3, KIF2C, TP53BP1, BLVRB, MADD, TSHZ2, ACTR3B, HPSE, YTHDF1, PIAS3, GPER1, CYP17A1, CHMP1B, PARG, BACE2, TNNT1, ATOSB, ADGRL1,
RASA4, CLCN1, BAD, ANKHD1, ADRA2B, FAM131A, MLF1, RBKS, GNB5, PICK1, SLC9A1, PAOX, CMTR1, HTRA1, PARD6A, MMP2, USP20, MACO1, FBXL12, SPATA2L, PTP4A3, CALCOCO1, SAP25, TNRC6B, WDR7,
DBNDD2, HLA-E, PCMT1, GM2A, EML1, VPS35, PCSK1N, GCA, H2AC6, SRP54, SLC38A6, WDTC1, HINFP, SNIP1, PBXIP1, SLC46A3, STX5, DNAH7, RNF13, INTS5, TDRD7, PAFAH1B3, ATP11B, FAXDC2, APBB3,
TMEM160, ATP1B1, HSD17B10, PTAFR, GBA1, ARHGEF3, WFDC2, WIPF2, FBRS, NRDC, TOGARAM1, SERTAD3, OSTM1, CHD8, MLEC, DOCK4, OSR2, GAS6, AFTPH, VAT1, GPBP1L1, VPS33A, ABHD6, INTS8, HPCA,
PPP1R16B, NPR1, PSMB8, NDRG4, ZNF212, AKAP8, IL36R, LDAF1, H2BC3, SIRT7, OCEL1, TRADD, AKTIP, MUC3B, CASP3, GNAI1, UBR5, NOL3, GSTP1, NOSIP, RASGRP2, TEAD3, CLPTM1, UQCRH, GIT1,
TTC1, ATP13A2, UBE2W, EFCAB14, IQGAP1, SLC12A9, GCDH, FUT7, CHGB, CHMP1A, HABP4, SLC8B1, UBQLN2, RB1CC1, MYL10, LZTS3, MAP3K3, ADAP2, TBC1D15, HAO2, PLCG2, EDC3, IFI6, CBX4, MAP1LC3B,
LY6H, CDK5R2, ATP10D, FKBP6, CMC2, CCHCR1, A4GALT, KATNB1, KLHL26, YY1AP1, ADIPOR1, ZBTB22, FBXW7, LSM1, CBX7, DOHH, RPAP3, NPL, PRKCQ, RALB, HIBCH, IP6K1, PROCR, NPHS1, PDE1B,
MYO5A, SNPH, DOK1, EZR, ARHGEF18, GPR45, RNFT1-DT, HTATIP2, UBE4A, TSPYL2, GJA1, ECE1, CFAP45, USP15, UEVLD, TRAFD1, ARMCX4, MTMR14, UBTD1, SPEF1, SUPT4H1, CALM1, PRSS53, NT5C2, WIPI2,
CDC20, IFITM1, ERCC6, GET3, KIAA0040, ISG15, H2AC7, SHOC2, CLEC16A, UFD1, CIB1, FABP3, GMPPA, ACOT8, PPP4C, GNS, MRPS10, RASAL2, TJP3, MYLIP, ROM1, FBXL15, CLTB, IRF3, TESK2,
ACBD4, RASSF7, CLBA1, DOK4, ARHGEF10, GSDMB, TOP6BL, MAP1S, ENTPD3, VPS11, ATP6V1H, SAP130, LEMD3, CDK5RAP1, AGBL2, KIAA0513, CALB1, GDE1, DPF1, EFCAB6, MARK4, CISH, DNAH3, FUZ, IFIT1,
SCARA3, DHX40, DRC11, ABCB9, WHR1, BRF2, TBK1, AHDC1, SPTBN4, UNC119, CDA, TUSC2, UBE2Q1, LBR, APP, CDK9, GET1, SPATA7, DCUN1D4, SDHB, CALHM2, RIOK3, IGF1R, ZNF696, HEXIM1,
DRC9, SUSD4, NEU2, LTB4R, RIMS3, HDAC5, REX1BD, TMEM40, ARHGAP25, NHERF1, WASHC5, NXPH4, ULBP2, MED13L, RING1, HDGFL3, PHYHIP, LIN37, GSTM2, PNPLA2, PFKM, RNF5, IER2, IRF8, SLC9A5,
COL21A1, SAXO6, HMGCL, TECR, RRAGC, CORO7-PAM16, CSRNP2, KHDC1L, PYCARD, MTERF4, SMARCD3, BBS10, KCNK10, ALX3, SLC13A2, IFT38, FGF9

Decreased expression (498):
SLC5A6, RPIA, HMGA2, PSMG1, ADI1, CD320, ETFB, KEAP1, TRIB3, PGM1, PLOD3, MRPS2, STAP2, NFKBIA, CNDP2, RRAGA, FOSL1, PLK1, CCDC86, FAIM, BDH1, SLC35F2, DSG2, HSD17B11, LSM6,
ECH1, TCTN1, CDK4, MAPK13, TMEM109, TLCD3A, SUV39H1, GTPBP8, CCNA2, VDAC1, PCBD1, PLEKHJ1, UBE2C, DCTD, NUP85, SPAG7, PCCB, TATDN2, ITGB5, TIMM9, B4GAT1, PSMB10, CDKN1B, LOC124907782, LRRC41,
SOAT2, CCNB2, RAP1GAP, TMEM97, ZW10, SACM1L, PPP2R3C, FBXO7, CRYZ, SQOR, PCK2, NNT, MYLK, MELK, FOXM1, ENOPH1, CRELD2, CCNB1, FGFR4, SCCPDH, TM9SF3, RPS4Y1, CRTAP, MRPS16, PROS1,
DHRS7, HEATR1, TSPAN4, MICALL1, TNFRSF21, ZMIZ1, GDF15, BNIP3, ERBB2, ASGR2, CDK1, GNPDA1, ACOT2, POLE2, DECR1, POLR2I, PHF2, CD99, ITGAE, ANP32B, AURKB, CASP7, HSPD1, ACOD1, CHEK1,
TPM1, PAICS, PPARG, USP22, SLC7A5, ANXA7, APOB, PUF60, MYBL2, GALE, ERBB3, NR2F6, GLOD4, HMGCS1, DNM1L, HMGCR, HEBP1, DERA, PYCR1, ICAM3, DEAF1, NUP62, SMC4, REEP5, MAPKAPK5,
SLC2A8, KIF11, CAPN15, CTSL, SRMS, AHSG, SLC35B1, APOA2, URB2, RBM15B, DNAJA3, GTPBP6, CMPK1, PPP1R8, NCK2, TOR1A, LPGAT1, TEAD4, SCRN1, FXN, ALG5, TCEAL4, IFRD2, SORD, IPO5,
C1QBP, PXMP2, NUP88, SYPL1, LMNB1, FDFT1, ZHX2, TP53, ZMYND11, TIMCC, KANK1, PGAM4, CDC25A, CNPY3, ABL1, HACD1, DUS1L, IGF2BP2, AVEN, KYAT3, PSAT1, AMBP, RIOX2, SSUH2, TLE1,
ATF5, ANKRD44, KLHL21, SPRY2, ENOSF1, TIMM13, MRPL12, ST6GALNAC2, GNAS, IDE, NSMAF, ZBED1, PMM2, TCERG1, ITIH2, ALDH18A1, APOH, SLC25A13, ORM2, EXOSC8, AURKA, FIS1, OXCT1, HADH, GBE1,
MRPL19, TSPAN6, CCR8, MLST8, POLE, PFAS, ATXN10, MPDU1, MSRA, KIF15, AGMAT, NEK3, HMGB1, SENP6, IGFBP1, NSD2, MORC4, PPIC, SPAG4, PHF10, MTARC1, SRPX, NID2, MTR, APOA1,
ADSS2, SOX4, NOP14, PROSER1, TFDP1, PHF11, UFC1, MAK16, AKT1, TERT, PMF1-BGLAP, HNRNPA2B1, RFC3, CNIH1, ASPSCR1, ALDH5A1, TRAF1, OGFOD3, PGC, ASB9, NENF, SGSH, ENTPD6, ATP8A2, BIRC5,
RCC1L, SARS2, SERPINA1, MGST2, TIMELESS, F5, NUBP2, CDK5R1, LSM5, GTF2IRD1, NME4, SELL, GTSE1, CAPNS1, ATIC, MRPS7, IBTK, NUP54, SOX5, ADORA2B, IRAK1, MAPK6, SRC, RABL6, SLC20A1,
S100A13, SEPTIN8, RPH3AL, WTAP, MAPK1IP1L, NLE1, PSMA3, ELAC2, C2CD2, MED22, CTDNEP1, CARS2, SHMT2, ABCE1, UBXN8, YBX3, IGHMBP2, SGCG, ANXA4, PHC2, PATZ1, CEBPG, RBFA, GPR15, SERPINA7,
EPB41L4B, MYO19, PUM3, VAV3, CTPS1, MBNL3, SERPINF1, NID1, SMYD5, LOC100652777, FABP1, KIF18B, MSANTD2, SLC25A6, ADTRP, CPNE3, USP11, UGGT1, PRDX4, PARP4, NDST2, DTX4, TSHR, FAM174C, CERK,
DCK, FBXO5, TMEM33, SPTAN1, ZNF202, SNRPA, RXYLT1, NME2, EMP3, SPATA20, RSAD1, GCN1, S100A9, UBE2E1, DEPDC1, EIF3J, NETO2, YME1L1, CCL11, CA9, AEBP1, ZNF274, ACOT9, CHURC1-FNTB, NPC1L1,
PRPSAP1, HNRNPA3, URM1, GAS2, ZFY, TXNDC5, PTPRM, BIRC2, USP9Y, VIL1, TMEM87A, GPN1, HTR1F, LGR5, NT5DC2, APOC3, TMEM147, CCNG1, FANCG, CHD1L, G6PC3, ASPM, PFKL, LSM7, SETMAR,
COMT, SEPHS1, IARS1, LYZ, MRPL3, UBA2, DHFR, SCUBE2, HJURP, INAVA, ZNF282, SLC1A4, FAM216A, UBE2E3, ACYP2, TMED5, DHX30, NDUFB2, STEAP1, LANCL2, PDCD5, PDGFC, MCCC2, ABHD14A, CHPT1,
LYRM1, RAD51, MCRS1, SUMO4, KRCC1, MATN3, AIMP2, FANCC, FBN1, RNF144A, PPIE, RAD23B, EPS8L3, MRPL23, GLDC, SERPINC1, TNPO1, SMARCAL1, PDIA3, MAD2L1, CHRM5, LCMT2, HSPE1, OTUD4, NGRN,
BZW2, HLF, CTBP1, ZBTB35, PRRC2B, ITM2A, ASGR1, RCN1, REG3A, RXRG, PLA1A, CPNE2, CDCA3, CAAP1, ZNF32, USP13, WSB2, SLC7A1, CASC3, TNFAIP8, YARS2, MRPS27, TENM3, CTSE, ATP7B,
XPOT, RAN, ELSPBP1, THYN1, VCAN, LMNB2, CPB2, ASCC3, DKC1, BARD1, WEE1, SMPD2, SCMH1, DERL1, SSBP2, USF2, LONRF3, TROAP, ANXA6, TNFRSF4, ARHGAP15, GEMIN4, YAP1, LRRC61, MAGEL2,
CXCL2, PRL, FLOT2, QTRT2, TTLL12, HOXB9, MYL5, PNO1, SSH1, NME1, SIM2, GREM2, NFE2L2, MZT2B, EIF2B4, TGFB3, FST, BGLAP, EMILIN1, EEF1E1, CST3, PRKRA, DUT
